# Doxycycline (monohydrate)_LOX-IMVI

Organism: Homo sapiens
Source: Harmonizome dataset Tahoe Therapeutics Tahoe 100M Perturbation Atlas
Set type: drug perturbation
Association: gene-drug perturbation associations by differential expression of gene following drug perturbation
Measurement: gene expression by RNA-seq

Doxycycline (monohydrate) perturbation in LOX-IMVI cell line (Tahoe Therapeutics)

Increased expression (100):
- DTNA (dystrobrevin alpha)
- ASPH (aspartate beta-hydroxylase)
- EFNA5 (ephrin A5)
- SLC8A1 (solute carrier family 8 member A1)
- PRKG1 (protein kinase cGMP-dependent 1)
- PBX3 (PBX homeobox 3)
- PTPRG (protein tyrosine phosphatase receptor type G)
- LSAMP (limbic system associated membrane protein)
- PTK2 (protein tyrosine kinase 2)
- ADAMTS6 (ADAM metallopeptidase with thrombospondin type 1 motif 6)
- NALF1 (NALCN channel auxiliary factor 1)
- CDH13 (cadherin 13)
- GPC6 (glypican 6)
- EXT1 (exostosin glycosyltransferase 1)
- NAV1 (neuron navigator 1)
- KIAA1549L (KIAA1549 like)
- MAPKAP1 (MAPK associated protein 1)
- FNDC3B (fibronectin type III domain containing 3B)
- PLOD2 (procollagen-lysine,2-oxoglutarate 5-dioxygenase 2)
- MMP12 (matrix metallopeptidase 12)
- SDCCAG8 (SHH signaling and ciliogenesis regulator SDCCAG8)
- PHACTR1 (phosphatase and actin regulator 1)
- KCNMA1 (potassium calcium-activated channel subfamily M alpha 1)
- MYO10 (myosin X)
- SAMD3 (sterile alpha motif domain containing 3)
- APBB2 (amyloid beta precursor protein binding family B member 2)
- MACF1 (microtubule actin crosslinking factor 1)
- IMMP2L (inner mitochondrial membrane peptidase subunit 2)
- KIAA1217 (KIAA1217)
- SAMD4A (sterile alpha motif domain containing 4A)
- DST (dystonin)
- MSN (moesin)
- ZEB1 (zinc finger E-box binding homeobox 1)
- SRGAP1 (SLIT-ROBO Rho GTPase activating protein 1)
- ANK3 (ankyrin 3)
- USP34 (ubiquitin specific peptidase 34)
- FMNL2 (formin like 2)
- KDM4C (lysine demethylase 4C)
- DSCAM (DS cell adhesion molecule)
- NTM (neurotrimin)
- PLEKHA5 (pleckstrin homology domain containing A5)
- CTNNA1 (catenin alpha 1)
- EEF2 (eukaryotic translation elongation factor 2)
- HIVEP2 (HIVEP zinc finger 2)
- ITGA6 (integrin subunit alpha 6)
- ERRFI1 (ERBB receptor feedback inhibitor 1)
- CDK14 (cyclin dependent kinase 14)
- HMGA2 (high mobility group AT-hook 2)
- EEF1A1 (eukaryotic translation elongation factor 1 alpha 1)
- ZNF804A (zinc finger protein 804A)
- TRIO (trio Rho guanine nucleotide exchange factor)
- NUP58 (nucleoporin 58)
- UBA6 (ubiquitin like modifier activating enzyme 6)
- EPB41L2 (erythrocyte membrane protein band 4.1 like 2)
- KCNQ5 (potassium voltage-gated channel subfamily Q member 5)
- PCBP2 (poly(rC) binding protein 2)
- HSP90AB1 (heat shock protein 90 alpha family class B member 1)
- PTPRD (protein tyrosine phosphatase receptor type D)
- RUNX1 (RUNX family transcription factor 1)
- GBE1 (1,4-alpha-glucan branching enzyme 1)
- DOCK4 (dedicator of cytokinesis 4)
- GLS2 (glutaminase 2)
- AKAP12 (A-kinase anchoring protein 12)
- ASCC3 (activating signal cointegrator 1 complex subunit 3)
- SBF2 (SET binding factor 2)
- PRKCE (protein kinase C epsilon)
- PICALM (phosphatidylinositol binding clathrin assembly protein)
- ANTXR2 (ANTXR cell adhesion molecule 2)
- RBMS3 (RNA binding motif single stranded interacting protein 3)
- ADAM19 (ADAM metallopeptidase domain 19)
- JARID2 (jumonji and AT-rich interaction domain containing 2)
- HDAC9 (histone deacetylase 9)
- RAD51B (RAD51 paralog B)
- ERO1A (endoplasmic reticulum oxidoreductase 1 alpha)
- EIF4G2 (eukaryotic translation initiation factor 4 gamma 2)
- LPP (LIM domain containing preferred translocation partner in lipoma)
- UAP1 (UDP-N-acetylglucosamine pyrophosphorylase 1)
- AGAP1 (ArfGAP with GTPase domain, ankyrin repeat and PH domain 1)
- UBR5 (ubiquitin protein ligase E3 component n-recognin 5)
- CDK6 (cyclin dependent kinase 6)
- POTEF (POTE ankyrin domain family member F)
- PSMD14 (proteasome 26S subunit, non-ATPase 14)
- AKT3 (AKT serine/threonine kinase 3)
- ENKUR (enkurin, TRPC channel interacting protein)
- IGF2BP2 (insulin like growth factor 2 mRNA binding protein 2)
- SFPQ (splicing factor proline and glutamine rich)
- ZNF292 (zinc finger protein 292)
- MCL1 (MCL1 apoptosis regulator, BCL2 family member)
- SUPT3H (SPT3 homolog, SAGA and STAGA complex component)
- MYCBP2 (MYC binding protein 2)
- ERC1 (ELKS/RAB6-interacting/CAST family member 1)
- HNRNPA2B1 (heterogeneous nuclear ribonucleoprotein A2/B1)
- ITGB1 (integrin subunit beta 1)
- PARD3 (par-3 family cell polarity regulator)
- MBD5 (methyl-CpG binding domain protein 5)
- NPM1 (nucleophosmin 1)
- HNRNPA1 (heterogeneous nuclear ribonucleoprotein A1)
- VPS13B (vacuolar protein sorting 13 homolog B)
- TPM3 (tropomyosin 3)
- FRMD6 (FERM domain containing 6)

Decreased expression (100):
GAPDH, TMSB10, VIM, RPS6, TPT1, ACTG1, FTL, RPL35A, RPLP1, MT2A, PTMA, RPS19, RPL23, EIF1, RPL12, RPL37A, RPS8, RPLP2, RPLP0, RPL36, RPL26, RPL19, RPS24, RPL11, RPL34,
LOC112694756, YBX3, RPS21, BTG1, RPL30, RPL8, RPS13, RPL38, RPS3, RPL13A, H1-0, CAVIN1, RPS12, RPL17-C18orf32, RPL36A, RPS25, RIGI, RPL32, RPL37, RPL5, RPL31, RPS20, VDAC1, RPL35, OSMR,
GNAS, STC1, IFI16, RPL18, IER3, RPS16, RPS14, ABL2, TPI1, KPNB1, SERPINE1, RPL7, RPL27, RPS27, RACK1, LIMA1, LMNA, CALM1, ANXA2, RPL9, NACA, UQCRB, HNRNPH1, RPS29, HLA-E,
RPL6, MARCKS, IGFBP3, RPS23, PNRC1, RPS17, RPL27A, STAT1, CFAP251, HMGB1, ARPC2, TAF1D, IFIT2, CD44, EEF1D, RPS11, POLR2A, KLF6, RPL7A, RPL4, CSTB, RPS5, GLIPR1, BZW1, LMAN1
